Gene list: Erythromycin_NCI-H1573
Species: Homo sapiens
Database: Harmonizome dataset Tahoe Therapeutics Tahoe 100M Perturbation Atlas
Description: Erythromycin perturbation in NCI-H1573 cell line (Tahoe Therapeutics)
Set type: drug perturbation
Association: gene-drug perturbation associations by differential expression of gene following drug perturbation
Measurement: gene expression by RNA-seq

Increased expression (100):
GPRC5A, LAMB3, ERRFI1, EGR1, FTH1, SRRM2, EEF2, SCD, CES1, NR4A1, ANO6, MKI67, RPL4, H1-0, BAZ2A, NSUN6, SPAG9, DSCAM, EIF1, LAMC2, TMSB10, EEF1A1, CD55, ANKRD10, PPFIA1,
PCBP2, ABLIM1, TPD52, RPS2, SMG1, FZR1, MARF1, YEATS2, EIF4H, PTGS2, NDE1, TMTC2, DLGAP4, EYA2, CYFIP1, ABTB2, F11R, PPP1R15A, CAMTA1, ST14, BHLHE40, TNIP1, FNIP1, ZBTB1, FGD6,
ASH1L, SLC16A3, BNIP3, GPC5, NR4A2, BRD2, EIF4B, CEACAM5, KDM3B, ANKLE2, RPL5, HSPA8, MYO6, VIM, TAPBP, ATXN2L, ARIH1, FAM193A, TTC3, GULP1, SDC4, PER1, RSL1D1, ARF1, ATF3,
KIAA1217, RUNX1, BNIP3L, EMP1, MXI1, JMY, ZC3H11A, SFTPA2, KLRD1, ARL5B, LAMA4, SQSTM1, KDM5C, TBL1X, CTTN, PGAM4, MAP3K4, RNF169, GOLGB1, NR6A1, PRRC2C, EIF2S3, BRD4, AGO2, PGK1

Decreased expression (100):
HSP90B1, EGFR, THSD4, ERO1A, ASPH, FNDC3B, ITGB1, MT2A, PTPRM, GRAMD1B, PDE4D, MYOF, PDIA3, CAV1, ANKRD12, SLC7A11, IMMP2L, CXCL8, SCEL, LDHA, NPAS2, PDLIM5, BIRC6, CAPZA2, PM20D1,
LANCL2, PTPN12, AGAP1, DDX17, HSP90AA1, GRB10, TXNRD1, HSPA5, PITPNC1, LRBA, RNF213, POTEF, NFKB1, OSMR, KCNMA1, P4HB, RBPJ, RIMS2, GBE1, HNRNPA2B1, ANKRD11, SEC61G, STC1, SUMF1, CD163L1,
TOP1, MT1X, LRP12, SHANK2, YWHAZ, CPE, APLP2, CDCP1, NF1, VPS13B, SEL1L, NFKBIA, EFNA5, NABP1, RAB7A, RAB27B, DLG1, SMYD3, PTK2, MAML3, RAD51B, SRGAP1, NAMPT, GCLC, TJP1,
LGALS12, SIPA1L1, PDE8A, PDIA6, TANC2, IGFBP5, HERC4, SEMA3C, IGF1R, MACF1, PTPRJ, KMT2E, BRIP1, STAT1, HNRNPD, ZMYM2, TM9SF3, BCAR3, VCL, ABCC2, ANKRD37, DTNA, RBM25, BBX, ATP1B1
